Gene set: 3d DEN
Species: Rattus norvegicus
Database: Enrichr library TG GATES 2020
Set type: genes differentially expressed in rat or human cells and tissues after a compound
Resource: https://toxico.nibiohn.go.jp/english/

Genes (807):
Thrb, Lgals2, Iyd, Armc9, PABR2, Igf2r, Jam3, Srsf6, Emp3, Slc66a3, Akr1c3l1, Mad2l1, Atp2a2, Ripk2, Gls2, Atf5, Glrx3, Ca8, Slc2a5, Tff3, Myh10, Ppif, Pias3, Tbc1d14, St3gal1,
Setd5, Ccnd1, Nxt2, Vnn1, Magee1, Srd5a1, DYNLT1A, Dpp4, Aqp7, Ccdc68, Apol9a, Tacc3, Pmm1, Trim5, Cmya5, Itgal, Gpr108, Sez6, Lox, Ankrd27, Igtp, Slco1b2, Pak1ip1, Me1, Gpt2,
Nusap1, App, Ccdc28a, Rpp21, Cnksr3, Gpat4, Bbs9, Cr1l, Prc1, Dpy19l3, Aldh1l2, Zmat3, Trappc9, Zfp874b, Cotl1, Slfn9, Il18bp, Cpt1a, Tp53inp1, Kcnj8, Plaa, Nampt, Lig4, Ddit4, Zdhhc14,
Irx1, Gpsm2, Fdft1, Pld3, Smpd3, Tubgcp2, Iqgap1, Igfbp2, Nt5c3b, Tnfrsf11b, Filip1l, Ppm1k, Tspan33, Fabp2, Phlda3, Tlr8, Akr1c19, Gmfg, Lpxn, Ifitm2, Csad, Zdhhc23, C1qb, Mbnl2, Vps36,
Abhd4, Hmgn3, Nnmt, Psmc6, Tm6sf1, Col5a2, Kitlg, Hook1, Mphosph8, Slc6a8, Actc1, Dram1, Adh4, Vegfb, Clec7a, Ly86, Tm7sf2, Cygb, Tmem120a, Tmem273, Slc1a2, Mavs, Ephx1, Fmo1, Tmed5,
Ptprd, Apobec1, Prlr, Adora2b, Isyna1, Sltm, Ahnak, Rbck1, Pip4p2, Gphn, Tagln, Acacb, Giot1, Nme1, Scyl3, Mmp2, Akr7a3, Dpyd, Sox6, ZFP750, Ikbip, Nr3c1, Fabp5, Tbxas1, Yeats4,
Ulk2, Glyctk, Lrrc40, Smc6, Camk2d, Pglyrp1, Slc38a3, Tyms, Hmgcs1, Tmem41b, Rgs5, Ddias, Anxa1, Hspb1, Zfp455l1, Perp, S100a6, B4galt5, Hmmr, Spc24, Neurl3, Slc28a2, Crls1, Pak1, Lyz2,
Lrp3, Id1, Pum1, Prune2, Cdkn1c, Dpp7, Slc35f5, Sdc2, LOC102550606, Igfbp7, Gstm4, Eeig2, Sult1c2a, Magi3, Ca2, Ipo11, Galnt4, Slc17a2, Gulo, Jpt1, Acot9, Gnmt, Znrf1, Pira2, Gins1,
Sqle, Ifi30, Atrn, Thyn1, Rgs2, Large1, Slc13a3, Cystm1, Btbd10, Racgap1, Lect2, Nme4, Unc93b1, Pik3c2a, Rem2, Slc60a2a, Rhoc, Cdca2, Alas2, Pilra, Gprasp3, Asph, Plk4, Paqr8, Fabp4,
Plau, Ska1, Serpinb1a, Zwint, Map3k20, Tmem47, Pla1a, Helz2, Slc16a6, C11h3orf70, Ifitm1, S100a11, Ctla2a, Oaf, Arhgap5, Rtn4ip1, Phlda2, Stk10, Btg2, Mlec, Aen, Il13ra2, Cd163, Inmt, Irgm2,
Arsk, S100a9, Abi3bp, Ccna2, Adam8, Top2a, Adipor2, Klf4, Evc, Cyp51, Fat1, Mdm2, Asf1b, Myorg, Cxcl16, RNASET2A, Gars1, LOC100911946, Bex3, Immp2l, Pdia4, Cep57, CBM2, Vxn, Slc8a1,
Glipr1, Crip1, Fcer1g, Als2cl, Sgcb, Tmem135, Cxcl12, Cobl, S100a4, Hopx, Rnf169, Extl1, Ddah1, Gria3, Tnfrsf12a, Kntc1, Hnrnpa1, Msmo1, Pspc1, Cldn25, Cadm1, Bcl2l1, Alox5, Hmox1, Spin2b,
Clybl, Ammecr1l, Fkbp5, Psat1, Gsta3, Csrp1, Ddit3, Cd74, Cgref1, MUP8, Il33, Gnpda1, Trim65, Cyp26a1, L3hypdh, Hsd17b2, Cyp1a1, Sowahc, Bub1, Abhd10, Tatdn3, Macrod1, Slc25a4, Rgs10, Aurkb,
Pln, Shcbp1, Cadps2, Acss2, Ero1b, Cenpq, Inpp5b, Arhgef28, Fam43a, Aif1, Atp6v1d, Limk2, RT1-S3, Tmem260, Mat1a, Plcb1, Lhpp, Kif20b, Aspm, Otub2, Nudt5, Arb2a, Rps6ka3, Stac3, Tep1,
Otulinl, Fhit, Fhl2, Ccdc34, Poteml2, Rac2, Ghrl, Lmbr1, Pcsk7, Sugct, RT1-CE5, Cryl1, Ctsz, Xpnpep2, Cyria, Folr2, LOC100910424, LOC100911806, Pdk1, Cyp1a2, Myo1d, Dab1, Tob2, Gabarapl1, Plk1,
Nfe2l2, Zfp68, Ezr, Cops9, Fastkd3, Pttg1, Siral2, Cyp4v3, Tubb5, Fxyd5, S100a10, Csrp2, Srxn1, Mok, Atp5if1, Ifi44l, Klhl42, Lama5, Eci1, Myo7b, Rab32, Tceal9, Lrig3, Adgre1, Slco1a4,
Cenpf, Ppia, Ptprs, C2h4orf46, Kif22, Gadd45a, Ubl4a, Eif3a, Rnase1l2, Ormdl3, Cyp2t1, Spata13, Itm2c, Scaf11, Inhbe, Card19, Vim, Dhrs7, Mettl15, Blnk, Tk1, Nectin2, Prnp, C1h19orf33, Cpne2,
Ccnb1, Micall2, Tubb6, BCL2A1A, Rbp7, Fastkd5, Bcas3, Syf2, Acsl1, Ube2c, Obp3, Ptprc, Opa3, Plaat3, Poc1b, Lyst, Casp3, Mga, Ccnb2, Cpne8, Pou6f1, Crppa, Phf14, Kiaa0040, Acvr1,
Ca3, Aaas, Dtx3l, Ube2t, Cdip1, Comtd1, Cyp2j3, Smarcd3, Cd300a, Rxylt1, Scfd2, Cxcl13, Ano7, Man1a1, Gstm3, Adgrv1, Eprs1, Gstm7, Pla2g4a, Arhgap9, Cdkn3, Smarca2, Smad7, Kif20a, Adra1b,
C18h18orf54, Bmf, Cryab, Dtwd2, Eml4, Cdca3, Map4k4, Pfkp, LOC102550824, Inka2, Cdk1, Slc43a1, St8sia3, Napsa, Ccne2, Tubb4b, Btg3, Acyp2, Cenpm, Mup4l1, Scrib, Foxh1, Slco1a6, Hoga1, Esco2,
Ubr3, Cd38, Hdgfl3, Lgmn, Nrcam, Znrf2, Sh3gl3, Sfxn5, Patj, Gpnmb, Tifab, Abhd3, Coro1a, Ccdc91, Notch1, Rsad2, Gmnn, Tcf19, Nfia, Rpl19, Nrep, Evl, Atp11c, Eppk1, Abcg1,
Cstb, Smim14, Idi1, Capg, Gsn, Pinlyp, Cyba, Frmd8, Hck, Cd53, Anxa7, Timp1, Dmgdh, Fahd1, Tbcel, Acly, Ncaph, Hsd17b7, Igfals, Ecpas, Onecut2, Zfp688, Coq10a, Inhbc, Rsrp1,
Chmp4c, Ect2, Ripk3, Smoc1, Sulf2, Cib2, Paqr9, Qtman, Rprm, Dlgap5, Cdca5l1, Pold2, Cd33, Chdh, Tmem163, Rcbtb2, Tmbim7, R3hdm2, Anxa2, Mmp12, Crem, Stat1, Crat, Ackr4, Slc39a6,
Tef, P2ry2, Glyat, Arl11, Fxyd1, Zdhhc13, Ugt2b1, Cyp3a9, Ccl26, Rps27l, Rnd2, INF2Q, Sc5d, Il2rg, Slc19a2, Acat2, Hexim1, Ptgs1, Ttk, Evi2b, Casp1, Nubpl, Chchd6, Nhej1, Itgav,
Nat8f4, Cars1, Eri2, Trhde, LOC102548267, Thnsl1, Mgp, Plce1, Kif16b, Ubqln2, LOC102550246, Itgb2, Fmo4, Atxn7l1, Ccng1, Rhob, Mybl1, Pclaf, Cdadc1, C1qc, Acp5, Nfib, Pik3c2g, Ap1s2, Lin7a,
Igsf6, Hapln3, Dcn, Slc3a2, Kat2b, Rnf39, Fads1, Il7r, Cd14, Cybb, Slc25a33, Mettl14, Pcsk9, Cavin3, Cd300c2, Cd200r1l, Mis18a, Fzd4, Arhgap11a, Hycc2, Aurka, Tmem106b, Sgca, Rab13, Laptm5,
Slc22a8, Parp9, Slc22a23, RT1-Da, Wwox, Fam117b, Fads2, Mvd, Cd63, Cd5l, Xkr8, Csnk1g3, Me2, Raph1, Eea1, Gpr146, CRXOS, Hyal3, Tc2n, Osbpl11, Ehhadh, Hpgds, Serpina6, Mki67, Sri,
Smpdl3a, Mro, Cd68, LOC501038, Lrpap1, Pde4dip, Nr1i3, Pdcl3, Cd86, Cyp4f4, St6gal1, Lbhd2, Aldh1a1, Abcd3, Apoa4, Gdf15, Spring1, Kcnk4, Slc66a2, Catsperz, Clec10a, Slc50a1, Rgs3, Fmo5, Rig1,
Fermt3, Pbk, Cebpz, Clec4a3, Mix23, Clu, Plek2, Cela1, Arsb, Aass, Eps8l2, Thbd, Npl, Hes1, LOC102546766, Tmem38b, Zfp467, Bhlha15, Agpat3, Papss2, Mdh1, Nuf2, Pcsk6, Ifrd1, Apoa2,
Commd3, Fem1c, Lgals3, Rtp3, LOC102546432, Mmp14, Enc1, Ifih1, Lst1, Nptxr, Nox4, Bbc3, Spink1, Clcn5, Nrg1, Tspan13, Atf3, Npdc1, Cdc20, Tyrobp, Zfp317, Rfc4, Dus1l, Cd276, Dctpp1,
Azin2, Deptor, Cthrc1, Kif11, Slc46a1, Procr, Dennd4c, Pdgfc, Knstrn, Skap2, Nsdhl, Cpq, Steap2, Gadd45g, Hnf4a, Plxnb1, Slc15a3, Cd46, Gtse1, Me3, Ppic, Lpl, Mybl2, Slc25a21, Acss3,
Dut, Birc5, Mfge8, Slc6a6, C5ar1, Slc7a7, Hacl1, Pxdc1, Antxr2, Gng2, Polb, Spc25, Prxl2c, Gngt2, Hsdl2, Eif4e3, Fyco1, Plscr1, Rdh5, Snx11, IRGM1, Cdkn1a, Casp8ap2, Mgmt, Lcp1,
Stard4, Siva1, Cbll1, Serpina7, Slc20a1, Lancl1, Rps15a
